PHYKPL
Homo sapiens, Harmonizome dataset CM4AI KOLF21J CRISPRi Gene Perturbation Atlas

5-phosphohydroxy-L-lysine phospho-lyase. This is a nuclear gene encoding a mitochondrial enzyme that catalyzes the conversion of 5-phosphonooxy-L-lysine to ammonia, inorganic phosphate, and 2-aminoadipate semialdehyde. Mutations in this gene may cause phosphohydroxylysinuria. Alternative splicing results in multiple transcript variants. [provided by RefSeq, May 2013] (NCBI Entrez Gene Database, 85007)

Set type: gene perturbation
Association: gene-gene perturbation associations by differential expression of gene A following perturbation of gene B
Measurement: gene expression by RNA-seq

Increased expression (209):
MYOZ1, CATIP, ZCCHC18, NXPE1, CNTN3, CLEC4C, ZNF436, MS4A4A, ETNPPL, C11orf96, UGT1A8, KCNK2, PNMA6A, EBF2, CACNA1F, SFTPB, UMODL1, GTSF1, FAM151A, FGF4, NYX, FLRT3, GREP1, MZB1, KLLN,
LVRN, H4C14, NMUR2, PAX7, ALDH8A1, WT1, OR2AG1, C8orf48, MYBPC3, NCF1, UNC13C, LY6L, CLEC20A, PLAAT4, GLUD2, C11orf86, PTGFR, TRPC5OS, VSX1, ATOH1, ETV2, S100A1, FIMP1, CRX, KCNE4,
H3C13, TMEM217, OR1L6, FSCN2, TPSD1, MAS1, THRSP, KIF2B, TRIM15, CD209, TFEC, RNF113B, XKR3, FAP, SLC12A3, CCR8, S100B, ATP2B3, LY6K, CAPN8, VCX3B, STARD6, TMEM119, DYNAP, CNTN6,
CSAG2, CACNA1S, ADRB3, LRIT3, ROPN1L, VN1R1, SLC26A1, TCERG1L, MAP3K7CL, CARD16, NTRK2, KLHL34, KRT86, IL12RB1, RHOXF2, ITK, EDAR, TNFRSF18, CLEC3A, SCN10A, GATA6, B4GALNT2, POU2AF1, NPFFR1, HAVCR1,
GOLGA6D, GOLGA6C, CLRN2, HHLA2, MAMDC4, SERPINB10, ERICH3, ITGBL1, SLC25A34, APOB, FBXO39, COX6A2, EMP1, FAM209A, LGALS14, SIGLEC11, KAZALD1, UTS2R, SAMD5, KLK5, FBXO40, KLK11, PATE4, MS4A7, ALOXE3,
DLX3, LMOD3, TBXA2R, TAGAP, NRSN1, OR51I2, AMER3, TAS2R42, LRRK2, CYP4B1, PSMA8, MAPK8IP2, BTG4, CD80, GPR78, FGF10, NRGN, LRRC74A, GCNT3, CD33, SMYD1, EXD1, GOLGA8R, KCNA7, AMPD1,
IL18RAP, ABCA10, PASD1, TTC22, TIFA, SOX10, MID2, TTLL10, MAP4, SPMIP4, C10orf88, WDR90, ELMO1, GNB1L, S100PBP, SCAMP1, ZDHHC12, TMEM37, CSF1, TMPRSS6, SMIM17, IDI2, SLC39A14, FGF18, TRPC6,
TMEM272, NBPF11, RUSC1, CRYGN, PFKL, ADGRL1, LEPR, PRRG2, ESCO2, BAZ2B, PPL, NRP1, TDRD10, AURKA, EPG5, CRAT, TMEM131L, RTN4, CMTM3, BLM, USP33, GIT2, CCBE1, MIDN, MGST3,
TXNDC5, HSPB8, TALDO1, POU3F1, GMIP, USP16, ADAMTS9, PIDD1, MAP3K4

Decreased expression (108):
- C2orf72 (chromosome 2 open reading frame 72)
- PABPC4L (poly(A) binding protein cytoplasmic 4 like)
- KLHL35 (kelch like family member 35)
- SMAD9 (SMAD family member 9)
- EGFLAM (EGF like, fibronectin type III and laminin G domains)
- TRIL (TLR4 interactor with leucine rich repeats)
- RAMP1 (receptor activity modifying protein 1)
- ZNF396 (zinc finger protein 396)
- LKAAEAR1 (LKAAEAR motif containing 1)
- PABPC1L2A (poly(A) binding protein cytoplasmic 1 like 2A)
- CHL1 (cell adhesion molecule L1 like)
- TTLL2 (tubulin tyrosine ligase like 2)
- HID1 (HID1 domain containing)
- ISLR2 (immunoglobulin superfamily containing leucine rich repeat 2)
- PTP4A3 (protein tyrosine phosphatase 4A3)
- ABHD1 (abhydrolase domain containing 1)
- MPL (MPL proto-oncogene, thrombopoietin receptor)
- AZIN2 (antizyme inhibitor 2)
- ASAH2 (N-acylsphingosine amidohydrolase 2)
- RUNX3 (RUNX family transcription factor 3)
- ATP1A4 (ATPase Na+/K+ transporting subunit alpha 4)
- ACRBP (acrosin binding protein)
- PSORS1C2 (psoriasis susceptibility 1 candidate 2)
- GP1BB (glycoprotein Ib platelet subunit beta)
- RAD51AP2 (RAD51 associated protein 2)
- WNT4 (Wnt family member 4)
- ROBO4 (roundabout guidance receptor 4)
- CAGE1 (cancer antigen 1)
- BSND (barttin CLCNK type accessory subunit beta)
- LRRC25 (leucine rich repeat containing 25)
- SFXN3 (sideroflexin 3)
- CEND1 (cell cycle exit and neuronal differentiation 1)
- DMRT1 (doublesex and mab-3 related transcription factor 1)
- F7 (coagulation factor VII)
- HHEX (hematopoietically expressed homeobox)
- KCNIP3 (potassium voltage-gated channel interacting protein 3)
- PCDHGC3 (protocadherin gamma subfamily C, 3)
- CCDC13 (coiled-coil domain containing 13)
- MFSD8 (major facilitator superfamily domain containing 8)
- PDP2 (pyruvate dehydrogenase phosphatase catalytic subunit 2)
- NIP7 (nucleolar pre-rRNA processing protein NIP7)
- RABEP2 (rabaptin, RAB GTPase binding effector protein 2)
- TMEM128 (transmembrane protein 128)
- ZNF564 (zinc finger protein 564)
- KBTBD4 (kelch repeat and BTB domain containing 4)
- HTT (huntingtin)
- UBXN2A (UBX domain protein 2A)
- SLC30A5 (solute carrier family 30 member 5)
- P2RY11 (purinergic receptor P2Y11)
- SLC45A1 (solute carrier family 45 member 1)
- MAP6D1 (MAP6 domain containing 1)
- SOX8 (SRY-box transcription factor 8)
- ALX3 (ALX homeobox 3)
- ZNF597 (zinc finger protein 597)
- ZNF721 (zinc finger protein 721)
- LCA5L (lebercilin LCA5 like)
- IL1RAP (interleukin 1 receptor accessory protein)
- FZD3 (frizzled class receptor 3)
- SPATA32 (spermatogenesis associated 32)
- METAP1D (methionyl aminopeptidase type 1D, mitochondrial)
- SYDE1 (synapse defective Rho GTPase activating protein 1)
- ZNF572 (zinc finger protein 572)
- ABI3 (ABI family member 3)
- C1orf167 (chromosome 1 open reading frame 167)
- RUNDC3A (RUN domain containing 3A)
- SLCO2A1 (solute carrier organic anion transporter family member 2A1)
- AZU1 (azurocidin 1)
- PGBD4 (piggyBac transposable element derived 4)
- DMTF1 (cyclin D binding myb like transcription factor 1)
- BST1 (bone marrow stromal cell antigen 1)
- FBXO22 (F-box protein 22)
- UBE2B (ubiquitin conjugating enzyme E2 B)
- MOCS2 (molybdenum cofactor synthesis 2)
- F8 (coagulation factor VIII)
- ICAM4 (intercellular adhesion molecule 4 (Landsteiner-Wiener blood group))
- CPNE5 (copine 5)
- EIF6 (eukaryotic translation initiation factor 6)
- FAXDC2 (fatty acid hydroxylase domain containing 2)
- FAM124A (family with sequence similarity 124 member A)
- METTL23 (methyltransferase 23, arginine)
- ADRA1A (adrenoceptor alpha 1A)
- B9D1 (B9 domain containing 1)
- MRPL47 (mitochondrial ribosomal protein L47)
- PPIL3 (peptidylprolyl isomerase like 3)
- BTD (biotinidase)
- PAIP2 (poly(A) binding protein interacting protein 2)
- ABLIM1 (actin binding LIM protein 1)
- B4GALT3 (beta-1,4-galactosyltransferase 3)
- CDK7 (cyclin dependent kinase 7)
- OLFM2 (olfactomedin 2)
- ADPRS (ADP-ribosylserine hydrolase)
- ZNF674 (zinc finger protein 674)
- POC1A (POC1 centriolar protein A)
- ZNF658 (zinc finger protein 658)
- SYTL2 (synaptotagmin like 2)
- DRC9 (dynein regulatory complex subunit 9)
- TCFL5 (transcription factor like 5)
- GLRA2 (glycine receptor alpha 2)
- MARK2 (microtubule affinity regulating kinase 2)
- HEATR3 (HEAT repeat containing 3)
- DBNDD2 (dysbindin domain containing 2)
- ADCY8 (adenylate cyclase 8)
- NUDT6 (nudix hydrolase 6)
- SORBS2 (sorbin and SH3 domain containing 2)
- SPDYE21 (speedy/RINGO cell cycle regulator family member E21)
- ZNF628 (zinc finger protein 628)
- DCK (deoxycytidine kinase)
- GSDME (gasdermin E)
